# HIV_human_cervical epithelial cell_GSE42291_microbe:291

Organism: Homo sapiens
Source: Enrichr library Microbe Perturbations from GEO
Set type: genes differentially expressed after infection
Resource: http://www.ncbi.nlm.nih.gov/geo/

Up-regulated or higher (251):
ACAT2, ACIN1, ACTBP9, ACTN4, ADAMTS1, ADAMTS6, AKAP12, ALKBH2, AMIGO2, ARHGAP29, ARHGDIB, ARL4C, ATRIP, BABAM1, BAGE4, BIRC5, C21ORF116, C8orf33, C9ORF38, CAD, CALR, CAV1, CAVIN1, CCDC142, CCDC86,
CCL27, CCN2, CCND1, CDC37, CDCA4, CHAC2, COMMD4, CREB3, CTSC, CXCL1, DANCR, DAP, DAW1, DDX11L2, DHFR, DKK1, DOK7, DUSP4, DUSP5, DUSP6, EHMT1, EIF3G, EIF4A1, ELOF1, ENO1,
ERVFRD-1, ETS1, F3, FAM53B-AS1, FANCB, FASN, FBL, FGFBP1, FLJ36848, FOSL1, FST, FTX, FXYD5, GEMIN5, GLRA1, GNL3L, GPR171, GPR3, GTF2H2B, GTSE1, GUK1, GUSBP15, H1-1, H1-3, H1-4,
H2AC18, H2AC19, H2AC4, H2AC8, H2BC10, H2BC12L, H2BC14, H2BC17, H2BC6, H2BC7, H2BC9, H3C11, H3C2, H3C3, H3C7, H4C1, H4C11, H4C12, H4C13, H4C15, H4C2, H4C5, HMGA2, HMOX2, IL18,
INHBA, IPO4, KCNK6, KCNV2, KIF13A, KIF23, KRT7, KRTAP2-3, LAMC2, LGALS1, LINC00472, LINC00958, LINC01963, LMNB2, LOC100127972, LOC100129449, LOC100133130, LOC100190986, LOC100287529, LOC100289610, LOC100505497, LOC100506395, LOC100506922, LOC100507168, LOC100507625,
LOC100510451, LOC101927884, LOC101929196, LOC348162, LOC401585, LOC441528, LOC642313, LOC642533, LSM7, LUC7L, MALL, METTL1, MIF, MIR30C2, MIR646HG, MRPS21, MST1R, MYBL2, MYG1, NAT9, NAV3, NCS1, NDUFV2-AS1, NELFB, NIP7,
NME9, NOB1, NOCT, NOP9, NPAP1, NPIPB5, NRG1, NT5E, NUP62, OGFRP1, OGN, OTUD6B, PAM16, PEAR1, PHB1, PHF5A, PIF1, PIGW, PISD, PLCG1-AS1, PLK2, PLXNA2, PMM2, POLE3, POLR1E,
POLR1G, POMZP3, POP1, PRO0471, PSMD3, PTHLH, QTRT1, RABAC1, RBM3, RHOBTB2, RPA4, RPL13AP6, RPL18AP3, RPL23AP53, RPL29, RPLP0P6, RPPH1, RPS4XP6, RRN3P3, RUSC1-AS1, RUVBL1, S100A3, SACK1A, SEMA3C, SERHL,
SERPINB2, SFTA1P, SHCBP1, SLC25A32, SLC25A37, SMG1P2, SNHG19, SNHG20, SNHG4, SNHG5, SNORA68, SNORA71A, SNORA71B, SNRNP25, SPDYE1, SPHK1, SPRY4-IT1, STAG3L2, STARD13-AS, STPG4, STRA13, SUSD5, SYNC, TFPI2, THBS1,
TIMCC, TIMP1, TK1, TNS4, TRIM78P, TUBB2A, UBE2S, UQCRC1, UTP20, VPS51, WDR74, XDH, ZACN, ZBED2, ZC3HAV1L, ZNF239, ZNF28, ZNF280C, ZNF355P, ZNF417, ZNF431, ZNF440, ZNF732, ZNF767P, ZNF814,
ZNHIT1

Down-regulated or lower (349):
PNLIPRP3, CAMK1D, CLCA2, PTPDC1, SLC6A9, SLC39A11, ATOSA, TYRP1, FBXO8, DLGAP1-AS2, PIK3C2B, CEL, LINC01133, LOC100507237, PXK, S100P, CTHRC1, LOC285074, CREG2, LAMP3, C5AR1, SPRR3, SPRR1A, S100A8, LOC100288092,
FBXW10, GRHL1, PHGDH, GCNT3, OPTN, DHRS3, GRAMD1C, ZNF114, DQX1, NUPR1, TRIM22, SLFN5, SPX, IDH1, CYP4F3, CTSO, PAQR6, CYP1B1, RLN2, FAM171B, BCKDHB, APEX2, SLC27A2, NINJ2, PPFIBP2,
TLCD4, TMEM268, LARP6, HCP5, CABYR, DHRS2, STX19, DMXL1, CPAMD8, ADM, SLC16A14, DHDH, HEY1, KLF4, FAM117A, BKGD, DLX6-AS1, OSCP1, TLR3, HERPUD1, EPHX1, KLHDC2, VAV3, NCF2, PSMB9,
ESRP1, SYT17, CCDC92, GLIPR2, CWH43, ITPRIP, MME, CMPK2, TMEM178A, LOC728730, TNFSF10, GPRASP2, ATXN1, MX1, PCDHB5, TP53TG3B, FIG4, SMIM14, IGFBP4, RHCG, BTN3A3, BLNK, CCPG1, PELI2, PIERCE2,
ILDR1, AS3MT, PLEKHG1, PNPLA8, MXD1, CRISPLD1, PNRC1, MAFIP, ANKRA2, SLC7A11, NFIL3, ODAD4, TTC32, RBCK1, DMGDH, NRARP, ZC3H11D, LINGO2, PCTP, VANGL2, TLCD2, FGF13, IRF7, BBOX1, SLC2A12,
LOC100507487, LOC727916, IRS2, GJB6, FMO4, HDAC4, PRPH, AUH, ATP6V1E2, PCMTD1, PCDHB14, MX2, MXRA5, MBD5, IRAK1BP1, TLN2, WDSUB1, PCSK5, C1orf162, SERPINA3, PLCD1, AIM2, PLD1, FOSL2, H2BC21,
GDF15, SEPTIN3, CIART, UNC5CL, FAM131B, CCDC28A, SPATA2L, GAS1, ENO2, TSPAN7, RRAGD, PCK2, KCNV1, CABLES2, MAP1B, TMEM47, UBL3, RSAD2, PRSS8, BNIP3L, FBXO16, SAMD9L, PGLYRP3, CLCA4, DUSP10,
C1R, MAP1LC3B, GMPR, SAMD12, LCN2, CCDC146, NANOS1, GRAMD2A, RRM2B, BHLHE40, ASNS, TUBB4A, PROS1, GABARAPL1, LBX2-AS1, TMEM169, OVOS2P, SNAP91, PRSS16, EDAR, TUBA1A, VLDLR-AS1, KRTDAP, RNF150, ATF3,
ZNF559, PATL2, IFT70A, PIK3C2G, DKFZP667F0711, DAB1, BEX2, NECTIN4, CXXC5, RAB9A, FAM114A1, GDPD3, SH3BGR, LINC00319, H4C10P, ZNF862, LOC100129550, OAS1, ZNF529-AS1, SGTB, ATP6V0D2, GPCPD1, NR1D2, LOC100506267, CFAP263,
GPNMB, CCDC102B, RIPPLY3, KRT23, ABCA12, FLJ13744, IL15, BTN3A2, LOC100507345, MTUS1, STC2, IFIT1, RNF135, CYP2J2, ZNF564, HSPA13, GTF2IRD2B, IFI44L, TSLP, GRHL3, SLC2A10, TP53INP1, XAF1, C1RL, UTP14C,
NIBAN1, SPATA7, AKR1C3, ST7-AS1, CCDC191, CLGN, RCSD1, KLHL24, LOC153546, FANK1, VSIG10L, MAP2, LOC642361, NR1D1, RASD1, TMC4, FOS, CDR1, AMY2B, TDRD7, WIPI1, BEX4, IFI6, PHYH, GKAP1,
XPC, OPN3, CA2, LINC00520, LOC100131607, ZC3H6, TLR5, TMEM91, TIMP2, CREBRF, NTN4, HOXD8, SLC29A3, KCNT2, SLC47A2, EPB41L4A-AS1, ZNRF2, CRYAB, MOAP1, RHOBTB1, LYPD6B, OLFML2A, LGR6, TSC22D3, TTC39B,
TESMIN, JMY, IL40, ANKRD29, NLRC5, RTP4, PARP9, ASS1, SDHAF4, ST6GALNAC2, TMEM125, DDX60, EFCAB7, KDM7A, SDR42E1, UST, LURAP1L, YPEL5, LOC100287896, LINC01107, SUSD6, EFHD1, LYPD3, SULF1, NEURL1B,
C10orf55, ZNF404, UBE2L6, NOD2, ALDH2, SPRR1B, TMEM44-AS1, ACACB, ZNF185, DDIT3, HHAT, THEMIS2, CCDC80, AKTIP, ZSWIM5, TMEM45B, VIPR1, AQP5, PDSS2, CEBPB, GULP1, ELF3, MATN2, PTPRM

Study: GSE42291
